Ivabradine (hydrochloride)_SK-MEL-2
Homo sapiens, Harmonizome dataset Tahoe Therapeutics Tahoe 100M Perturbation Atlas

Ivabradine (hydrochloride) perturbation in SK-MEL-2 cell line (Tahoe Therapeutics)

Set type: drug perturbation
Association: gene-drug perturbation associations by differential expression of gene following drug perturbation
Measurement: gene expression by RNA-seq

Increased expression (100):
HSP90AB1, NPM1, AKAP12, RPS3, RPL3, ENO1, GBE1, POTEF, PCBP2, TPM3, MSN, FLNB, NOTCH2, RPS12, MCL1, PPFIBP1, PTMA, VIM, NFE2L1, P4HA1, KMT2E, CLIP4, MYH9, PLOD2, IGFN1,
HNRNPU, DNAJC5, SET, PDIA6, EIF3A, PRELID2, AHNAK, EIF4A1, ENO2, FMNL2, UBA6, UACA, SPTBN1, ESYT2, VEGFA, HSP90B1, BNIP3, EIF4B, ERRFI1, CENPF, ASPH, DIAPH1, HNRNPR, ANGPTL4, BCAP31,
KTN1, MSI2, GARS1, FAM13A, FAM120A, ANXA5, ADAM17, ANKRD11, BIRC7, PPP1R15A, SPARC, ZNF292, SFPQ, FAM219A, DNAJB6, EZR, HNRNPA1, NFKB2, EEF1A1, NGLY1, B2M, CEP250, TAF15, LUC7L3, RPL37A,
BNIP3L, GPRC5A, KMT2C, TNIP1, YWHAG, DHX40, PHC3, RNF149, MYL6, BBX, TGFBR1, PFKFB4, CORO1C, PKM, MMP12, GNAI3, SEC23A, UBR4, INSIG2, CSDE1, VMP1, RANGAP1, EGLN1, TNS1, IQGAP3

Decreased expression (100):
FMN1, GAPDH, IMMP2L, LSAMP, CCND1, NRG3, FRMD4A, VDAC1, FRMD5, RAB7A, CXCL8, FN1, PMEL, SQSTM1, NEDD4L, HDAC9, RPL35A, COMMD10, ZBTB20, ST13, ANKRD28, CDK6, FHIT, TNNC1, EMP1,
IL1RAPL1, NF1, HMGA1, PPP2R3A, TENM1, EPS8, TPTEP2-CSNK1E, SFTPA2, RPS24, PGK1, ABL2, GNB1, TUBB, IFI16, RPL38, TPT1, DCBLD2, FUS, BCAS3, CTSD, TM4SF1, RPS6, SOX6, LOC112694756, ERO1A,
SP100, ZNFX1, PLSCR1, TMTC2, CD44, DDX5, CLINT1, PPFIA1, RPL34, RIGI, LDHA, RRBP1, PDIA3, HDAC8, FARP2, PCLO, APOD, HLA-B, ARF1, UBC, RHOBTB3, BRIP1, TCF20, MAGI3, MAP4K5,
RPL8, TMEM263, MAP1LC3B, ERBIN, WNT2B, ARPC2, BLZF1, ANKRD17, GNS, TASOR2, PEX5L, RALY, ANKHD1, TRIM56, ATF6, RPS6KA3, ZMYND8, RPS21, TRIO, BRAF, PLCB4, FER, BPTF, SPAG9, HMGB1
